# CPC006 U937 6H-BRD-K73261812-10.0

Organism: Homo sapiens
Source: Enrichr library LINCS L1000 Chem Pert
Set type: genes differentially expressed after treatment with a drug or compound
Resource: https://clue.io/

Up-regulated or higher (92):
- ZNF148 (zinc finger protein 148)
- KAZN (kazrin, periplakin interacting protein)
- OR2W1 (olfactory receptor family 2 subfamily W member 1)
- CYP2W1 (cytochrome P450 family 2 subfamily W member 1)
- ENPP1 (ectonucleotide pyrophosphatase/phosphodiesterase 1)
- NPRL2 (NPR2 like, GATOR1 complex subunit)
- TLE6 (TLE family member 6, subcortical maternal complex member)
- ZNF783 (zinc finger protein 783)
- C2CD5 (C2 calcium dependent domain containing 5)
- PMP22 (peripheral myelin protein 22)
- NALF2 (NALCN channel auxiliary factor 2)
- GREM2 (gremlin 2, DAN family BMP antagonist)
- CCL25 (C-C motif chemokine ligand 25)
- IL16 (interleukin 16)
- CRIM1 (cysteine rich transmembrane BMP regulator 1)
- ZXDB (zinc finger X-linked duplicated B)
- CCDC6 (coiled-coil domain containing 6)
- ZNHIT3 (zinc finger HIT-type containing 3)
- CPD (carboxypeptidase D)
- LSM14A (LSM14A mRNA processing body assembly factor)
- PMPCA (peptidase, mitochondrial processing subunit alpha)
- ADAM10 (ADAM metallopeptidase domain 10)
- IL27RA (interleukin 27 receptor subunit alpha)
- NR2F6 (nuclear receptor subfamily 2 group F member 6)
- ADCY2 (adenylate cyclase 2)
- MAGOHB (mago homolog B, exon junction complex subunit)
- PLCE1 (phospholipase C epsilon 1)
- ASRGL1 (asparaginase and isoaspartyl peptidase 1)
- KDELR2 (KDEL endoplasmic reticulum protein retention receptor 2)
- ADH5 (alcohol dehydrogenase 5 (class III), chi polypeptide)
- COL8A2 (collagen type VIII alpha 2 chain)
- RARB (retinoic acid receptor beta)
- NRL (neural retina leucine zipper)
- TNFRSF9 (TNF receptor superfamily member 9)
- GRID2 (glutamate ionotropic receptor delta type subunit 2)
- MGRN1 (mahogunin ring finger 1)
- ZNHIT6 (zinc finger HIT-type containing 6)
- PLA2G15 (phospholipase A2 group XV)
- TBC1D1 (TBC1 domain family member 1)
- NPAS2 (neuronal PAS domain protein 2)
- PRDM16 (PR/SET domain 16)
- ITGA8 (integrin subunit alpha 8)
- ACO2 (aconitase 2)
- DKK3 (dickkopf Wnt signaling pathway inhibitor 3)
- ALMS1 (ALMS1 centrosome and basal body associated protein)
- DCAF10 (DDB1 and CUL4 associated factor 10)
- GRM5 (glutamate metabotropic receptor 5)
- TANK (TRAF family member associated NFKB activator)
- CRHR2 (corticotropin releasing hormone receptor 2)
- NCAPD2 (non-SMC condensin I complex subunit D2)
- KIAA0753 (KIAA0753)
- EPS8 (EGFR pathway substrate 8, signaling adaptor)
- TMEM230 (transmembrane protein 230)
- ZNF79 (zinc finger protein 79)
- CXCR5 (C-X-C motif chemokine receptor 5)
- AASS (aminoadipate-semialdehyde synthase)
- MFNG (MFNG O-fucosylpeptide 3-beta-N-acetylglucosaminyltransferase)
- ARID5A (AT-rich interaction domain 5A)
- GOLGB1 (golgin B1)
- ZXDC (ZXD family zinc finger C)
- FAM234B (family with sequence similarity 234 member B)
- ZNHIT2 (zinc finger HIT-type containing 2)
- CUL9 (cullin 9)
- CYP2J2 (cytochrome P450 family 2 subfamily J member 2)
- PPP2R5D (protein phosphatase 2 regulatory subunit B'delta)
- PNLIPRP2 (pancreatic lipase related protein 2 (gene/pseudogene))
- ITGB3 (integrin subunit beta 3)
- CDC14B (cell division cycle 14B)
- XBP1 (X-box binding protein 1)
- CACNA1A (calcium voltage-gated channel subunit alpha1 A)
- ZWILCH (zwilch kinetochore protein)
- KAT8 (lysine acetyltransferase 8)
- STX1A (syntaxin 1A)
- NPBWR2 (neuropeptides B and W receptor 2)
- CDH3 (cadherin 3)
- FOXG1 (forkhead box G1)
- DYRK1B (dual specificity tyrosine phosphorylation regulated kinase 1B)
- APMAP (adipocyte plasma membrane associated protein)
- ANP32A (acidic nuclear phosphoprotein 32 family member A)
- ZWINT (ZW10 interacting kinetochore protein)
- NR1H2 (nuclear receptor subfamily 1 group H member 2)
- RBM15B (RNA binding motif protein 15B)
- CD8B (CD8 subunit beta)
- MVB12B (multivesicular body subunit 12B)
- SLC19A4P (solute carrier family 19 member 4, pseudogene)
- TRIM13 (tripartite motif containing 13)
- ST3GAL6 (ST3 beta-galactoside alpha-2,3-sialyltransferase 6)
- JUN (Jun proto-oncogene, AP-1 transcription factor subunit)
- ITPK1 (inositol-tetrakisphosphate 1-kinase)
- HLA-DRA (major histocompatibility complex, class II, DR alpha)
- CEP76 (centrosomal protein 76)
- CD40 (CD40 molecule)

Down-regulated or lower (58):
ALDOA, AMZ2, ANO10, ARHGAP33, ARHGAP35, ATXN7L1, BSPRY, CACNA1C, CBR3, CD84, CDC16, CDC40, CDC45, CENPC, CEP290, CIB2, COG7, COL8A1, CPNE6, CRYZL1, CSNK1D, CTAG2, CTSD, CYP2A7P1, CYP2C9,
DEPDC5, DHRS2, DICER1, DKK3, DNAJB5, DPYD, EML3, EN1, ETF1, ETHE1, FNBP1, GPRC5B, HFE, HHEX, HMBS, HMG20B, HNF4A, HOXD10, HSP90B1, HSPH1, IGHM, LMX1B, MELK, NOTCH1, NR3C1,
NREP, PHGDH, PLPP1, PRB1, PTK2B, TFDP1, ZNF586, ZNF862
